Gene set: CPC009 HEPG2 6H-prozac-10.0
Species: Homo sapiens
Database: Enrichr library LINCS L1000 Chem Pert
Set type: genes differentially expressed after treatment with a drug or compound
Resource: https://clue.io/

Up-regulated or higher (38):
- PPP1R7 (protein phosphatase 1 regulatory subunit 7)
- CEP104 (centrosomal protein 104)
- MTCL1 (microtubule crosslinking factor 1)
- CLCN7 (Cl-/H+ antiporter 7)
- FGFR4 (fibroblast growth factor receptor 4)
- ABR (ABR activator of RhoGEF and GTPase)
- ITIH4 (inter-alpha-trypsin inhibitor heavy chain 4)
- COCH (cochlin)
- CCDC30 (coiled-coil domain containing 30)
- DIMT1 (DIM1 rRNA methyltransferase and ribosome maturation factor)
- DTNA (dystrobrevin alpha)
- GALNT10 (polypeptide N-acetylgalactosaminyltransferase 10)
- TANC2 (tetratricopeptide repeat, ankyrin repeat and coiled-coil containing 2)
- HAVCR1 (hepatitis A virus cellular receptor 1)
- AFF1 (ALF transcription elongation factor 1)
- TJAP1 (tight junction associated protein 1)
- KDM3A (lysine demethylase 3A)
- MARS1 (methionyl-tRNA synthetase 1)
- PARD3 (par-3 family cell polarity regulator)
- TALDO1 (transaldolase 1)
- ADAMTS8 (ADAM metallopeptidase with thrombospondin type 1 motif 8)
- ANK2 (ankyrin 2)
- LOX (lysyl oxidase)
- KDM4A (lysine demethylase 4A)
- ARSD (arylsulfatase D)
- KCNA3 (potassium voltage-gated channel subfamily A member 3)
- IL13RA1 (interleukin 13 receptor subunit alpha 1)
- POU3F2 (POU class 3 homeobox 2)
- SPICE1 (spindle and centriole associated protein 1)
- FAM234B (family with sequence similarity 234 member B)
- NPHP4 (nephrocystin 4)
- PSG3 (pregnancy specific beta-1-glycoprotein 3)
- GUF1 (GTP binding elongation factor GUF1)
- ALPK1 (alpha kinase 1)
- IL16 (interleukin 16)
- IGF1R (insulin like growth factor 1 receptor)
- SIGLEC8 (sialic acid binding Ig like lectin 8)
- THY1 (Thy-1 cell surface antigen)

Down-regulated or lower (40):
ABCF3, ADCK2, ADCYAP1, APOC4, ARHGEF2, ARL4C, ARTN, ASGR2, ATXN7L1, B3GALT2, BBX, BGN, BRCA2, CASP2, CCND3, CENPS, CFH, CHST3, CPNE3, CPSF7, CRY2, DNAL4, DPM2, DPT, EPHA3,
ERG, EVA1B, FXR1, GH1, GHITM, H3C11, KCTD5, KIF14, PDE4DIP, PIK3C2B, PLXND1, PTPN6, RAP1GAP, SLC5A6, TJP1
